Organism: Homo sapiens
Source: Harmonizome dataset CMAP Signatures of Differentially Expressed Genes for Small Molecules
Set type: small molecule perturbation
Association: gene-small molecule associations by differential expression of gene following small molecule perturbation
Measurement: gene expression by microarray

Increased expression (97):
ENTPD1, AP2A2, ADRA1A, CRELD1, TNN, ISG20L2, EN2, EFNB3, ACTL8, PPIA, ADPRM, SRRT, CCL23, DEPDC5, MST1, SCNN1B, SLC7A11, CLEC3B, PDE6B, PHLDB1, TRIM3, RNF126P1, NUDT18, LPXN, HHAT,
PER1, PDIA2, TRIM2, NMT2, POU1F1, CHAC1, USB1, CYP4F11, BHLHE41, TENT5C, CACNB1, PTGIS, WNT6, CNTFR, DGKA, IRS4, DDIT4, OLFML2A, CSHL1, JUN, HDAC7, CACNA1H, NEK9, CD58, PTK2B,
CCL22, TFAP4, DMTN, VN1R1, INHBE, RELB, TERT, ARL4C, ARHGAP26, TMEM242, WNT1, LEPR, CPED1, MAPK10, SLC1A4, PLK3, ELMO1, ZNF79, SPRY1, MAP2K5, OLFML2B, MAPK8IP2, CACNA1S, HRK, SLC12A3,
HOXC5, HPX, ZBTB43, KCNK5, OTUB2, LRRC37A3, PML, SVEP1, VAMP2, HEXA, FAXDC2, KCTD17, TUBA3C, PRODH, PTPRS, GREB1, EIF4EBP2, ZCCHC14, MSL3, TANC2, S100A13, KCNMA1

Decreased expression (98):
A4GALT, ACAD10, AGPAT3, ANKZF1, ARHGDIG, ARL15, ATAD5, ATG16L1, BAX, C1orf115, CCNO, CCT6B, CDC42EP1, CENPC, CHST12, CHST7, CLCN5, CLSTN2, CTSF, DAPP1, DNA2, ERF, F3, FAAH, FAM131A,
FAM13B, FASTKD5, FBXL6, FLJ22184, FOSL1, GDAP2, GMPR, GNG4, GNL2, GRPR, H2BC10, HMOX1, HOOK1, HYAL2, INPP5E, IRAK4, IRF2BP1, JUNB, KDM5C, KIF16B, KLHL26, KLK5, LMNB1, LOC730101, LRRC61,
LZTS3, MBOAT2, MCOLN1, MEFV, METTL16, MIS18BP1, MON1B, NDE1, NFAT5, NKAIN1, NKRF, NPIPB15, NPY5R, ODAD2, OSMR, PARPBP, PLCXD1, PLEKHO1, PODXL2, PRR14L, PTPN9, RAB30, RFNG, RIGI, RPAP2,
SDC3, SERPINA5, SKA1, SLC17A5, SLC20A2, SLC35F5, SLC38A12, SLC68A1, SNHG20, TFF2, THRAP3, TNFRSF11A, TNRC6B, TNS2, TRAIP, TRMT13, TRMT2A, ZBTB22, ZNF134, ZNF250, ZNF428, ZNF747, ZNF76

Gene list: bromocriptine-1507
